Organism: Mus musculus
Source: Enrichr library SysMyo Muscle Gene Sets
Set type: genes differentially expressed in disease samples or models against controls
Resource: http://sys-myo.rhcloud.com/

Up-regulated or higher (52):
Decr1, Aldh3a2, Cep85, Anp32e, Fam236f, Proscos, Nrarp, Ndufs1, Slco5a1, Wnt5b, Smtnl2, Samd4, Kpna1, Tmem252, Hsdl2, Extl1, Opa1, Rab11fip3, Mrps31, Parp8, Ndufaf1, Tppp3, Adm, Dusp1, Adamts1,
Pdhx, Fbln2, Btg2, Serpine1, Ccn1, Vps13a, Cap2, Lmod2, Usp38, Cast, Errfi1, Enah, Slc38a2, Tmem65, Slmap, Ubr3, Gm27230, Psg23, Rmdn1, Saa2, Plcb2, Stk24, Ier5, Dlat, Ier3,
Acadl, Cog6

Gene list: MGS1487 Murine skel muscle high fat diet 5d v control GSE73036
Study: GSE73036
